LJP009 MCF7 24H-CG-930-10
Homo sapiens, Enrichr library LINCS L1000 Chem Pert

Set type: genes differentially expressed after treatment with a drug or compound
Resource: https://clue.io/

Up-regulated or higher (30):
ASCL1 CDK2 CHMP6 CIRBP E2F2 EPAS1 GAGE3 IFI30 IL17RB IL32 MAGEA3 MRTFB N4BP2L2 NFIL3 NGRN PAGE4 PPP1R13B PRRC2C RGS16 ROBO1 RRAGD SCUBE2 SGK1 SLC39A6 SORL1
TACC2 TMSB15A TRIM2 ZFP36 ZMYM2

Down-regulated or lower (70):
- IGFBP4 (insulin like growth factor binding protein 4)
- TNS3 (tensin 3)
- G6PD (glucose-6-phosphate dehydrogenase)
- CEACAM6 (CEA cell adhesion molecule 6)
- BASP1 (brain abundant membrane attached signal protein 1)
- MARCKS (myristoylated alanine rich protein kinase C substrate)
- TCN1 (transcobalamin 1)
- ALDH2 (aldehyde dehydrogenase 2 family member)
- PCSK6 (proprotein convertase subtilisin/kexin type 6)
- GRWD1 (glutamate rich WD repeat containing 1)
- PRKAR2B (protein kinase cAMP-dependent type II regulatory subunit beta)
- SLC16A3 (solute carrier family 16 member 3)
- GPM6B (glycoprotein M6B)
- PRG2 (proteoglycan 2, pro eosinophil major basic protein)
- AUTS2 (activator of transcription and developmental regulator AUTS2)
- S100A7 (S100 calcium binding protein A7)
- CFB (complement factor B)
- S100P (S100 calcium binding protein P)
- FABP7 (fatty acid binding protein 7)
- IFITM1 (interferon induced transmembrane protein 1)
- PDE4B (phosphodiesterase 4B)
- DLK1 (delta like non-canonical Notch ligand 1)
- ZFP36L1 (ZFP36 like 1 zinc finger CCCH-type)
- C1R (complement C1r)
- TACSTD2 (tumor associated calcium signal transducer 2)
- PTN (pleiotrophin)
- PNMA2 (PNMA family member 2)
- PITX1 (paired like homeodomain 1)
- LTF (lactotransferrin)
- KDM5D (lysine demethylase 5D)
- INAVA (innate immunity activator)
- MSMO1 (methylsterol monooxygenase 1)
- KLK6 (kallikrein related peptidase 6)
- EIF1AY (eukaryotic translation initiation factor 1A Y-linked)
- TPM4 (tropomyosin 4)
- PLAGL1 (PLAG1 like zinc finger 1)
- CGRRF1 (cell growth regulator with ring finger domain 1)
- SIRPA (signal regulatory protein alpha)
- NAMPT (nicotinamide phosphoribosyltransferase)
- CX3CR1 (C-X3-C motif chemokine receptor 1)
- CD24 (CD24 molecule)
- CFLAR (CASP8 and FADD like apoptosis regulator)
- GGH (gamma-glutamyl hydrolase)
- FHL2 (four and a half LIM domains 2)
- ADORA2B (adenosine A2b receptor)
- PTPRE (protein tyrosine phosphatase receptor type E)
- PI3 (peptidase inhibitor 3)
- CPA3 (carboxypeptidase A3)
- PON2 (paraoxonase 2)
- CDKN1C (cyclin dependent kinase inhibitor 1C)
- RYBP (RING1 and YY1 binding protein)
- SERPINE2 (serpin family E member 2)
- BAX (BCL2 associated X, apoptosis regulator)
- JCHAIN (joining chain of multimeric IgA and IgM)
- F3 (coagulation factor III, tissue factor)
- H2BC8 (H2B clustered histone 8)
- COPS7A (COP9 signalosome subunit 7A)
- RPS4Y1 (ribosomal protein S4 Y-linked 1)
- KRT6B (keratin 6B)
- EREG (epiregulin)
- KRT19 (keratin 19)
- PLPP3 (phospholipid phosphatase 3)
- KRT6A (keratin 6A)
- S100A2 (S100 calcium binding protein A2)
- KLK10 (kallikrein related peptidase 10)
- NSDHL (NAD(P) dependent 3-beta-hydroxysteroid dehydrogenase NSDHL)
- TLR4 (toll like receptor 4)
- NEFL (neurofilament light chain)
- UGCG (UDP-glucose ceramide glucosyltransferase)
- PTX3 (pentraxin 3)
